Digitoxin_SW 900
Homo sapiens, Harmonizome dataset Tahoe Therapeutics Tahoe 100M Perturbation Atlas

Digitoxin perturbation in SW 900 cell line (Tahoe Therapeutics)

Set type: drug perturbation
Association: gene-drug perturbation associations by differential expression of gene following drug perturbation
Measurement: gene expression by RNA-seq

Increased expression (100):
- PTGS2 (prostaglandin-endoperoxide synthase 2)
- CXCL8 (C-X-C motif chemokine ligand 8)
- NAMPT (nicotinamide phosphoribosyltransferase)
- GBE1 (1,4-alpha-glucan branching enzyme 1)
- HSPA5 (heat shock protein family A (Hsp70) member 5)
- HSP90B1 (heat shock protein 90 beta family member 1)
- RBPJ (recombination signal binding protein for immunoglobulin kappa J region)
- HIF1A (hypoxia inducible factor 1 subunit alpha)
- TPR (translocated promoter region, nuclear basket protein)
- UBC (ubiquitin C)
- AHR (aryl hydrocarbon receptor)
- WDR45B (WD repeat domain 45B)
- EREG (epiregulin)
- FNDC3B (fibronectin type III domain containing 3B)
- HNRNPU (heterogeneous nuclear ribonucleoprotein U)
- RICTOR (RPTOR independent companion of MTOR complex 2)
- FAT1 (FAT atypical cadherin 1)
- OGA (O-GlcNAcase)
- PRRC2C (proline rich coiled-coil 2C)
- DHX15 (DEAH-box helicase 15)
- SPTBN1 (spectrin beta, non-erythrocytic 1)
- NUP58 (nucleoporin 58)
- CANX (calnexin)
- TXNRD1 (thioredoxin reductase 1)
- DENND5B (DENN domain containing 5B)
- CALU (calumenin)
- SMAD3 (SMAD family member 3)
- SOD2 (superoxide dismutase 2)
- CENPF (centromere protein F)
- PSMD14 (proteasome 26S subunit, non-ATPase 14)
- UBE2K (ubiquitin conjugating enzyme E2 K)
- MKI67 (marker of proliferation Ki-67)
- MAP3K2 (mitogen-activated protein kinase kinase kinase 2)
- RAD21 (RAD21 cohesin complex component)
- KDM3A (lysine demethylase 3A)
- HELZ (helicase with zinc finger)
- ITGA2 (integrin subunit alpha 2)
- WAC (WW domain containing adaptor with coiled-coil)
- BTAF1 (B-TFIID TATA-box binding protein associated factor 1)
- ENO1 (enolase 1)
- PLOD2 (procollagen-lysine,2-oxoglutarate 5-dioxygenase 2)
- SUCO (SUN domain containing ossification factor)
- TM9SF3 (transmembrane 9 superfamily member 3)
- ANXA5 (annexin A5)
- NEK7 (NIMA related kinase 7)
- HILPDA (hypoxia inducible lipid droplet associated)
- NIPBL (NIPBL cohesin loading factor)
- ARHGEF12 (Rho guanine nucleotide exchange factor 12)
- SEC23A (SEC23 homolog A, COPII component)
- FAM13A (family with sequence similarity 13 member A)
- FRYL (FRY like transcription coactivator)
- PTK2 (protein tyrosine kinase 2)
- FTH1 (ferritin heavy chain 1)
- ZC3H11A (zinc finger CCCH-type containing 11A)
- MARCHF6 (membrane associated ring-CH-type finger 6)
- COPA (coat protein complex I subunit alpha)
- MYO1B (myosin IB)
- TOP2A (DNA topoisomerase II alpha)
- INSIG2 (insulin induced gene 2)
- CTNNA1 (catenin alpha 1)
- RUNX1 (RUNX family transcription factor 1)
- ANLN (anillin, actin binding protein)
- PPFIA1 (PPFI scaffold protein A1)
- RNF145 (ring finger protein 145)
- SPAG9 (sperm associated antigen 9)
- RASSF8 (Ras association domain family member 8)
- ATP2B1 (ATPase plasma membrane Ca2+ transporting 1)
- RBM39 (RNA binding motif protein 39)
- LCORL (ligand dependent nuclear receptor corepressor like)
- CDC73 (cell division cycle 73)
- LAMC1 (laminin subunit gamma 1)
- UBA6 (ubiquitin like modifier activating enzyme 6)
- ZMYM2 (zinc finger MYM-type containing 2)
- TAX1BP1 (Tax1 binding protein 1)
- PTPN12 (protein tyrosine phosphatase non-receptor type 12)
- RANBP2 (RAN binding protein 2)
- ARL6IP1 (ARL6 interacting reticulophagy regulator 1)
- APP (amyloid beta precursor protein)
- CHD7 (chromodomain helicase DNA binding protein 7)
- RAB1A (RAB1A, member RAS oncogene family)
- DNAJC1 (DnaJ heat shock protein family (Hsp40) member C1)
- DNAJC3 (DnaJ heat shock protein family (Hsp40) member C3)
- MGAT5 (alpha-1,6-mannosylglycoprotein 6-beta-N-acetylglucosaminyltransferase)
- QKI (QKI, KH domain containing RNA binding)
- ZNF292 (zinc finger protein 292)
- MIS18BP1 (MIS18 binding protein 1)
- ODR4 (odr-4 GPCR localization factor homolog)
- TNKS (tankyrase)
- WBP11 (WW domain binding protein 11)
- YAP1 (Yes1 associated transcriptional regulator)
- SLC38A2 (solute carrier family 38 member 2)
- PLEKHA5 (pleckstrin homology domain containing A5)
- COG5 (component of oligomeric golgi complex 5)
- EIF4A1 (eukaryotic translation initiation factor 4A1)
- SEPTIN7 (septin 7)
- PICALM (phosphatidylinositol binding clathrin assembly protein)
- AFDN (afadin, adherens junction formation factor)
- MYO6 (myosin VI)
- PARD3 (par-3 family cell polarity regulator)
- VEGFA (vascular endothelial growth factor A)

Decreased expression (100):
- FN1 (fibronectin 1)
- GAPDH (glyceraldehyde-3-phosphate dehydrogenase)
- NRG1 (neuregulin 1)
- HMGA2 (high mobility group AT-hook 2)
- ITGA1 (integrin subunit alpha 1)
- CYP1B1 (cytochrome P450 family 1 subfamily B member 1)
- FTL (ferritin light chain)
- IFI27 (interferon alpha inducible protein 27)
- CXCL1 (C-X-C motif chemokine ligand 1)
- SYT1 (synaptotagmin 1)
- HSP90AA1 (heat shock protein 90 alpha family class A member 1)
- TMSB10 (thymosin beta 10)
- VIM (vimentin)
- VCL (vinculin)
- ASPH (aspartate beta-hydroxylase)
- MT2A (metallothionein 2A)
- TMEM156 (transmembrane protein 156)
- PTMA (prothymosin alpha)
- ZC3HAV1 (zinc finger CCCH-type containing, antiviral 1)
- KCNQ5 (potassium voltage-gated channel subfamily Q member 5)
- LOC102724023 (glutamine amidotransferase class 1 domain containing 3B)
- SQSTM1 (sequestosome 1)
- HLA-B (major histocompatibility complex, class I, B)
- GLIS3 (GLIS family zinc finger 3)
- SOX4 (SRY-box transcription factor 4)
- NTN4 (netrin 4)
- RPS19 (ribosomal protein S19)
- CDH11 (cadherin 11)
- ACTG1 (actin gamma 1)
- INSIG1 (insulin induced gene 1)
- RAD51B (RAD51 paralog B)
- RPLP1 (ribosomal protein lateral stalk subunit P1)
- DNAH5 (dynein axonemal heavy chain 5)
- KCNMA1 (potassium calcium-activated channel subfamily M alpha 1)
- AKAP12 (A-kinase anchoring protein 12)
- EGR1 (early growth response 1)
- RAB7A (RAB7A, member RAS oncogene family)
- GRB10 (growth factor receptor bound protein 10)
- ETV1 (ETS variant transcription factor 1)
- PLCB1 (phospholipase C beta 1)
- PDE4D (phosphodiesterase 4D)
- ABL2 (ABL proto-oncogene 2, non-receptor tyrosine kinase)
- CXCL2 (C-X-C motif chemokine ligand 2)
- TPT1 (tumor protein, translationally-controlled 1)
- MAML2 (mastermind like transcriptional coactivator 2)
- RASAL2 (RAS protein activator like 2)
- RPL37A (ribosomal protein L37a)
- CXCL3 (C-X-C motif chemokine ligand 3)
- LIMCH1 (LIM and calponin homology domains 1)
- IMMP2L (inner mitochondrial membrane peptidase subunit 2)
- IFI6 (interferon alpha inducible protein 6)
- RPL35A (ribosomal protein L35a)
- MBD5 (methyl-CpG binding domain protein 5)
- RPS6 (ribosomal protein S6)
- PITPNC1 (phosphatidylinositol transfer protein cytoplasmic 1)
- RPLP2 (ribosomal protein lateral stalk subunit P2)
- GLUL (glutamate-ammonia ligase)
- STAT1 (signal transducer and activator of transcription 1)
- BPTF (bromodomain PHD finger transcription factor)
- NRP1 (neuropilin 1)
- RPS12 (ribosomal protein S12)
- BIRC3 (baculoviral IAP repeat containing 3)
- DCBLD2 (discoidin, CUB and LCCL domain containing 2)
- TENM4 (teneurin transmembrane protein 4)
- RPS27 (ribosomal protein S27)
- MAP1B (microtubule associated protein 1B)
- RPL9 (ribosomal protein L9)
- CCL2 (C-C motif chemokine ligand 2)
- ZBTB20 (zinc finger and BTB domain containing 20)
- PELO (pelota mRNA surveillance and ribosome rescue factor)
- B2M (beta-2-microglobulin)
- FHIT (fragile histidine triad diadenosine triphosphatase)
- ZMYND8 (zinc finger MYND-type containing 8)
- RPL28 (ribosomal protein L28)
- POLR2A (RNA polymerase II subunit A)
- RNF213 (ring finger protein 213)
- EXOC4 (exocyst complex component 4)
- IFI44L (interferon induced protein 44 like)
- TSHZ2 (teashirt zinc finger homeobox 2)
- IFI16 (interferon gamma inducible protein 16)
- NALF1 (NALCN channel auxiliary factor 1)
- MX2 (MX dynamin like GTPase 2)
- FOSB (FosB proto-oncogene, AP-1 transcription factor subunit)
- IER3 (immediate early response 3)
- DPYD (dihydropyrimidine dehydrogenase)
- SVIL (supervillin)
- SFRP1 (secreted frizzled related protein 1)
- RABGAP1L (RAB GTPase activating protein 1 like)
- S100A6 (S100 calcium binding protein A6)
- DDX60 (DExD/H-box helicase 60)
- CD55 (CD55 molecule (Cromer blood group))
- RPL12 (ribosomal protein L12)
- AHRR (aryl hydrocarbon receptor repressor)
- TMSB4X (thymosin beta 4 X-linked)
- SLC5A3 (solute carrier family 5 member 3)
- RPLP0 (ribosomal protein lateral stalk subunit P0)
- EIF2AK2 (eukaryotic translation initiation factor 2 alpha kinase 2)
- RIGI (RNA sensor RIG-I)
- IGFBP3 (insulin like growth factor binding protein 3)
- RPL23 (ribosomal protein L23)
